Organism: Homo sapiens
Source: Enrichr library LINCS L1000 Chem Pert
Set type: genes differentially expressed after treatment with a drug or compound
Resource: https://clue.io/

Up-regulated or higher (131):
- NCR3 (natural cytotoxicity triggering receptor 3)
- CD44 (CD44 molecule (IN blood group))
- EDEM3 (ER degradation enhancing alpha-mannosidase like protein 3)
- NPHP4 (nephrocystin 4)
- ITGA6 (integrin subunit alpha 6)
- LPGAT1 (lysophosphatidylglycerol acyltransferase 1)
- MYO1F (myosin IF)
- ADAM11 (ADAM metallopeptidase domain 11)
- ASAP2 (ArfGAP with SH3 domain, ankyrin repeat and PH domain 2)
- AMDHD2 (amidohydrolase domain containing 2)
- EI24 (EI24 autophagy associated transmembrane protein)
- DTX2 (deltex E3 ubiquitin ligase 2)
- CA4 (carbonic anhydrase 4)
- ASXL2 (ASXL transcriptional regulator 2)
- CARMIL1 (capping protein regulator and myosin 1 linker 1)
- ARID5B (AT-rich interaction domain 5B)
- CHRM2 (cholinergic receptor muscarinic 2)
- ZNF84 (zinc finger protein 84)
- MVB12B (multivesicular body subunit 12B)
- CCR9 (C-C motif chemokine receptor 9)
- ART1 (ADP-ribosyltransferase 1)
- POLR2I (RNA polymerase II subunit I)
- CEP104 (centrosomal protein 104)
- SLC35A1 (solute carrier family 35 member A1)
- IPO7 (importin 7)
- LRRC14 (leucine rich repeat containing 14)
- ABCA1 (ATP binding cassette subfamily A member 1)
- SMNDC1 (survival motor neuron domain containing 1)
- FAIM (Fas apoptotic inhibitory molecule)
- UBQLN2 (ubiquilin 2)
- SYK (spleen associated tyrosine kinase)
- CHD7 (chromodomain helicase DNA binding protein 7)
- FAM174C (family with sequence similarity 174 member C)
- PAN2 (poly(A) specific ribonuclease subunit PAN2)
- HEMK1 (HemK methyltransferase 1, mitochondrial release factors N(5)-glutamine)
- CETN1 (centrin 1)
- CCDC59 (coiled-coil domain containing 59)
- CCND2 (cyclin D2)
- UTP14A (UTP14A small subunit processome component)
- GAS2 (growth arrest specific 2)
- CHD8 (chromodomain helicase DNA binding protein 8)
- NUP214 (nucleoporin 214)
- IFT122 (intraflagellar transport 122)
- PPP1R14B (protein phosphatase 1 regulatory inhibitor subunit 14B)
- CD84 (CD84 molecule)
- CYTH1 (cytohesin 1)
- GAA (alpha glucosidase)
- CAV2 (caveolin 2)
- ZNF821 (zinc finger protein 821)
- PRKCH (protein kinase C eta)
- RRBP1 (ribosome binding protein 1)
- KCNK5 (potassium two pore domain channel subfamily K member 5)
- ABCC5 (ATP binding cassette subfamily C member 5)
- ABCD3 (ATP binding cassette subfamily D member 3)
- INTS9 (integrator complex subunit 9)
- ECD (ecdysoneless cell cycle regulator)
- SMYD3 (SET and MYND domain containing 3)
- CACNA1I (calcium voltage-gated channel subunit alpha1 I)
- XBP1 (X-box binding protein 1)
- CDK10 (cyclin dependent kinase 10)
- AASS (aminoadipate-semialdehyde synthase)
- NOTCH1 (notch receptor 1)
- RGS10 (regulator of G protein signaling 10)
- NCR1 (natural cytotoxicity triggering receptor 1)
- ANGPTL2 (angiopoietin like 2)
- ABL1 (ABL proto-oncogene 1, non-receptor tyrosine kinase)
- ATP2B2 (ATPase plasma membrane Ca2+ transporting 2)
- DUSP3 (dual specificity phosphatase 3)
- PNP (purine nucleoside phosphorylase)
- ZNF148 (zinc finger protein 148)
- BAP1 (BRCA1 associated deubiquitinase 1)
- FAM149B1 (family with sequence similarity 149 member B1)
- HRC (histidine rich calcium binding protein)
- DCAF11 (DDB1 and CUL4 associated factor 11)
- ATXN2L (ataxin 2 like)
- TCF12 (transcription factor 12)
- WASHC3 (WASH complex subunit 3)
- CALU (calumenin)
- ATP2B3 (ATPase plasma membrane Ca2+ transporting 3)
- TNFRSF11B (TNF receptor superfamily member 11b)
- LAP3 (leucine aminopeptidase 3)
- PNMA2 (PNMA family member 2)
- JPT2 (Jupiter microtubule associated homolog 2)
- CD1C (CD1c molecule)
- SH3BP5 (SH3 domain binding protein 5)
- ITGA5 (integrin subunit alpha 5)
- C11orf71 (chromosome 11 open reading frame 71)
- DDX31 (DEAD-box helicase 31)
- ARHGAP35 (Rho GTPase activating protein 35)
- CCL25 (C-C motif chemokine ligand 25)
- EN1 (engrailed homeobox 1)
- GP2 (glycoprotein 2)
- ARL6IP1 (ARL6 interacting reticulophagy regulator 1)
- GPR107 (G protein-coupled receptor 107)
- HDAC6 (histone deacetylase 6)
- IFNW1 (interferon omega 1)
- ARHGAP33 (Rho GTPase activating protein 33)
- HOMER2 (homer scaffold protein 2)
- PREPL (prolyl endopeptidase like)
- PTPN21 (protein tyrosine phosphatase non-receptor type 21)
- CACNG5 (calcium voltage-gated channel auxiliary subunit gamma 5)
- RASL12 (RAS like family 12)
- HNF4G (hepatocyte nuclear factor 4 gamma)
- ARHGAP26 (Rho GTPase activating protein 26)
- PRCP (prolylcarboxypeptidase)
- GRM5 (glutamate metabotropic receptor 5)
- CDC40 (cell division cycle 40)
- AHR (aryl hydrocarbon receptor)
- STK38 (serine/threonine kinase 38)
- ESR1 (estrogen receptor 1)
- ANXA11 (annexin A11)
- ZNRF4 (zinc and ring finger 4)
- RPA3 (replication protein A3)
- RFPL2 (ret finger protein like 2)
- H2BC4 (H2B clustered histone 4)
- KDR (kinase insert domain receptor)
- CYSLTR2 (cysteinyl leukotriene receptor 2)
- PHKB (phosphorylase kinase regulatory subunit beta)
- DGCR11 (DiGeorge syndrome critical region gene 11)
- ZBTB3 (zinc finger and BTB domain containing 3)
- AQP1 (aquaporin 1 (Colton blood group))
- PRPF18 (pre-mRNA processing factor 18)
- ITGB6 (integrin subunit beta 6)
- AGR2 (anterior gradient 2, protein disulphide isomerase family member)
- GOLGA2 (golgin A2)
- ATP5F1D (ATP synthase F1 subunit delta)
- ASB4 (ankyrin repeat and SOCS box containing 4)
- ADAMTS7 (ADAM metallopeptidase with thrombospondin type 1 motif 7)
- GUCY1B1 (guanylate cyclase 1 soluble subunit beta 1)
- ATP11A (ATPase phospholipid transporting 11A)
- DNASE1L1 (deoxyribonuclease 1 like 1)

Down-regulated or lower (49):
ACTL7A, ADCK2, AK2, ALDH6A1, ALG8, ANKRD26, AP3S2, ATRAID, BBLN, BICD2, BNIP3, BPIFA1, CD33, CHCHD7, CLN5, COL16A1, COMMD4, COPB2, CORO1A, CRYGC, DCK, DCTD, DFFB, DLG4, DNAH3,
DNPH1, DUSP1, EBP, EHD1, EIF1AX, EXOC6B, FGFR3, GABBR1, GRIN1, HSPA1A, IDS, IDUA, IFT81, ITSN1, KIF22, LINC00574, MMP2, PDLIM1, PUF60, RUVBL1, SEC63, TMEM74B, TOPBP1, ZDHHC6

Set: CPC006 RMUGS 6H-penfluridol-30.0
